# BD-78-MJ16_10uM

Organism: Homo sapiens
Source: Harmonizome dataset NIBR DRUG-seq U2OS MoA Box Gene Expression Profiles
Set type: drug perturbation
Association: gene-drug perturbation associations by differential expression of gene following drug perturbation
Measurement: gene expression by RNA-seq

Dose=10uM, Adenosine Phosphate, AMPK activator;nucleotide targeting PRKAG1, FBP2, PRKAG2, PRKAG3 (Novartis, 6083)

Increased expression (1):
MYL6

Link: https://pubchem.ncbi.nlm.nih.gov/compound/6083
